Organism: Homo sapiens
Source: Enrichr library HDSigDB Human 2021
Set type: gene signatures collected for Huntington's disease research
Resource: https://www.hdinhd.org/

Genes (1820):
AACS, AAMDC, ABCB7, ABCB9, ABCC12, ABCD2, ABCE1, ABCF1, ABHD3, ABHD4, ABHD5, ABHD6, ABTB2, ACAA1, ACAD11, ACAP2, ACAT2, ACBD5, ACHE, ACLY, ACSL3, ACSL6, ACSS1, ACSS2, ACTG1,
ACVR1C, ACVRL1, ACYP1, ADAM19, ADAM23, ADAMTS2, ADAMTS4, ADAMTSL2, ADAMTSL4, ADAMTSL5, ADAP1, ADARB1, ADCYAP1, ADD1, ADGRL4, ADM, ADORA1, ADORA2B, ADRA1D, ADRA2A, ADSS2, AGFG2, AGGF1, AGPAT4, AGT,
AGTR2, AHCYL1, AHNAK2, AIF1L, AIMP2, AK3, AK4, AK4P3, AK5, AKAIN1, AKIRIN2, AKR1C1, AKR1C2, AKR1C3, AKR1C4, AKT3, AKTIP, ALDH1A1, ALDH1L1, ALDH3A1, ALDOC, ALG14, ALS2CL, AMD1, AMIGO1,
AMOT, AMZ2, ANAPC13, ANK1, ANKRD27, ANKRD29, ANKRD34B, ANKRD35, ANO3, ANO4, ANP32B, ANXA4, AOX1, AP1S1, AP1S2, AP3M1, AP3S1, APBA1, APBA2, APOC1, APOE, APP, APPL2, AQP4, ARAP2,
ARAP3, ARC, ARHGAP11A, ARHGAP44, ARHGDIG, ARHGEF19, ARHGEF26, ARHGEF4, ARID5A, ARL2BP, ARL3, ARL6IP1, ARL8B, ARMC1, ARMH4, ARPP19, ARRDC3, ARSG, ARSK, ASAH2, ASAP1, ASAP2, ASB13, ASB4, ASNSD1,
ASPA, ASPG, ASRGL1, ATF3, ATF4, ATG12, ATG3, ATG4C, ATG5, ATP13A4, ATP1A1, ATP1A2, ATP1B1, ATP1B2, ATP1B3, ATP2A2, ATP2B2, ATP2C1, ATP6AP2, ATP6V0B, ATP6V0D1, ATP6V1C1, ATP8A2, ATP8B1, ATPAF1,
AUH, B3GALT1, B3GNT2, B4GALT4, BAALC, BACE1, BACE2, BAG1, BAG3, BANP, BBLN, BCAN, BCAT1, BEAN1, BEND6, BET1, BFSP2, BHLHE22, BHLHE40, BHLHE41, BICD2, BIN1, BMP2K, BNIP3L, BOLA2,
BOLA2B, BPGM, BRSK1, BTAF1, BTBD17, C1QL1, C1QL2, C1QL3, C1QTNF5, C2CD2, C2CD4D, CA2, CA5B, CA7, CAB39, CABLES1, CABLES2, CABP1, CABP7, CACNA2D3, CACNG2, CADPS, CALB1, CALB2, CALCA,
CALCR, CALM1, CALN1, CALR4P, CAMK1D, CAMK2G, CANX, CAPN2, CAPRIN1, CAPZA1, CARD10, CARNMT1, CARNS1, CASKIN2, CASQ2, CASTOR1, CAT, CAV1, CBFB, CBLN1, CBS, CCDC13, CCDC181, CCDC184, CCDC187,
CCDC190, CCDC25, CCDC28A, CCDC28B, CCDC34, CCDC74A, CCDC74B, CCDC85B, CCDC89, CCDC92, CCNG1, CCNI, CCNYL1, CCNYL2, CCNYL3, CCP110, CCR5, CD164, CD24, CD34, CD38, CD44, CD55, CD63, CD81,
CD93, CDC34, CDC37L1, CDC42EP2, CDC42EP4, CDC42SE1, CDH13, CDH20, CDH22, CDIPTOSP, CDK14, CDK19, CDK8, CDR2, CDR2L, CDS1, CDV3, CENPM, CEP41, CEP43, CEP76, CEP83, CEPT1, CERK, CERS2,
CFL2, CGNL1, CHAD, CHAT, CHD9, CHEK2, CHGA, CHGB, CHI3L1, CHM, CHML, CHN2, CHODL, CHORDC1, CHP1, CHRM2, CHRM4, CHRM5, CHRNA4, CHRNA5, CHRNA6, CHST2, CHSY3, CIDEB, CILP,
CIPC, CITED1, CKB, CLDN1, CLDN11, CLDN5, CLEC2L, CLGN, CLIC4, CLMN, CLMP, CLN5, CLSTN2, CMAS, CMC2, CMTM5, CNGB1, CNTFR, CNTNAP4, COA4, COG4, COL14A1, COL27A1, COL6A5, COP1,
COPS9, COQ10B, CORO2A, CORO2B, COXFA4L2, CPD, CPLX1, CPLX2, CPNE7, CPNE9, CREBL2, CRH, CRHR1, CRIPT, CRIPTO, CRIPTO3, CRISPLD2, CRLF3, CRTAC1, CRYAB, CRYBA2, CSK, CSNK1G2, CSRP1, CST3,
CTH, CTHRC1, CTNNBIP1, CTXND1, CUEDC1, CXCL12, CXXC5, CYB561, CYB5B, CYB5R4, CYGB, CYP26B1, CYP27A1, CYP39A1, CYP4F11, CYP4F12, CYP4F2, CYP4F3, CYP51A1, CYSTM1, CYYR1, DAAM1, DAAM2, DACT3, DAO,
DAZAP2, DBH, DBI, DBP, DCAF12, DCTN2, DDC, DDIT4L, DEGS1, DEPDC1B, DEPTOR, DES, DESI1, DEXI, DFFA, DGLUCY, DHCR24, DHCR7, DHDDS, DHRS3, DIO2, DIP2A, DKK3, DLG1, DLG2,
DLK1, DLST, DMP1, DNAI1, DNAJA4, DNAJB11, DNAJB2, DNAJC21, DNAJC28, DNLZ, DNM1, DOC2GP, DOCK10, DOK3, DOK5, DPF3, DPY19L1, DPYSL2, DRAM2, DRGX, DTNBP1, DUBR, DUSP1, DUSP14, DUSP19,
DYNC1LI2, DYNLL1, DYNLL2, E2F5, E2F6, EBP, ECEL1, ECHDC1, EDEM1, EDN3, EDNRB, EFCAB14, EFHD1, EFHD2, EFNB3, EFR3A, EGFL7, EGFLAM, EGFR, EGR1, EIF1B, EIF2S1, EIF3J, EIF4G2, EIF5A2,
ELAVL2, ELAVL4, ELMO1, ELOVL1, ELOVL4, ELOVL5, ELOVL6, ELOVL7, EMC2, EMC3, EMC6, EMCN, EML1, ENDOD1, ENG, ENHO, ENPP1, ENTPD2, ENTPD3, ENTPD4, ENTPD5, EPB41L1, EPHA2, EPHA5, EPHX1,
EPN2, EPN3, EPOP, EPS15, EPS8, EPS8L2, EPX, ERBB3, ERBIN, ERFL, ERMN, ERMP1, ESRRB, ESRRG, ETHE1, ETNPPL, ETS1, EVA1A, EXOG, EXTL1, F2RL2, F3, FA2H, FABP5, FABP5P3,
FADS1, FADS2, FAM107B, FAM131B, FAM131C, FAM135B, FAM13C, FAM163A, FAM167A, FAM181B, FAM184A, FAM185A, FAM20A, FAM20C, FAM43B, FAM53B, FAM78A, FAM78B, FAR1, FARP1, FASTKD2, FBLN7, FBXO2, FBXO31, FBXW7,
FCMR, FDFT1, FDPS, FER1L6, FERMT2, FEZ1, FEZ2, FGF1, FGF11, FGF12, FGF18, FGF9, FGFR1OP2, FGFR2, FGFR3, FGFRL1, FITM2, FJX1, FKBP1B, FKBP2, FLRT2, FLT1, FMNL1, FN3K, FNBP1,
FNDC4, FNDC5, FOS, FOSL2, FOXJ1, FOXN3, FOXQ1, FPGT, FREM3, FRMD4B, FRMD5, FRMD8, FRMD8P1, FSCN1, FSTL1, FTH1, FUT8, FXYD1, FXYD3, GAB1, GABRE, GAL, GAL3ST1, GAL3ST4, GALNT16,
GALNT18, GALNT9, GALR1, GAMT, GARRE1, GAS2L1, GASK1A, GASK1B, GATAD2A, GATM, GCAT, GCH1, GDAP2, GDE1, GEM, GET1, GFOD1, GGT5, GHDC, GHITM, GINS4, GIPC3, GIT1, GJA1, GJA5,
GJB1, GJB6, GJC3, GKAP1, GLE1, GLMP, GLRB, GLRX3, GLS, GLTP, GLUD1, GLUD2, GLUL, GM2A, GMFB, GNA12, GNAL, GNAS, GNG5, GNG5B, GOLGA7, GOLPH3, GOT1L1, GPAM, GPATCH4,
GPCPD1, GPHRA, GPHRB, GPM6B, GPR139, GPR158, GPR3, GPR37, GPR37L1, GPR4, GPR62, GPRC5B, GPT, GPX3, GRAMD1B, GRAMD2B, GRB14, GRIA3, GRIA4, GRID2IP, GRIN2C, GRIN3B, GRINA, GRM1, GRM3,
GRM4, GRM8, GSG1L, GSKIP, GSTM1, GSTM2, GSTM3, GSTM5, GUCY1A1, GULOP, GYG1, H2AC4, H2AC8, H2AJ, H2BC10, H2BC11, H2BC21, H2BC4, H2BC5, H2BC6, H2BC7, H2BC8, HABP4, HACD3, HAPLN2,
HAPLN4, HAT1, HAUS8, HAX1, HCN1, HCN2, HCN4, HCRTR1, HCRTR2, HDAC8, HEPACAM, HERC4, HERPUD1, HEY1, HIBCH, HIC1, HIGD1A, HLA-DMA, HLF, HMBOX1, HMGCR, HMGCS1, HOMER1, HOOK3, HOPX,
HPCAL1, HPN, HPSE, HRH1, HRH3, HS3ST2, HS3ST3A1, HS3ST3B1, HSBP1L1, HSD11B1, HSD17B7, HSD3B7, HSPA12A, HTR1A, HTR1B, HTR1D, HTR2A, HTRA1, IARS1, ICAM2, ICOSLG, ID2, IDH1, IER5L, IFITM10,
IFT80, IGF1, IGFBP5, IGHM, IGLON5, IGSF1, IGSF11, IGSF21, IL11RA, IL1RAP, IL1RAPL2, IL33, ILRUN, INA, INF2, INHBA, INHBB, INPP5A, INPP5J, INSC, INSIG1, IP6K3, IQSEC1, IQSEC3, IRAG1,
IRF2BP2, IRX2, IRX3, IRX4, ISM1, ITFG1, ITGA1, ITGA9, ITGB5, ITIH3, ITM2A, ITPKB, ITSN1, JAML, JCAD, JOSD1, JOSD2, JPH1, JPT2, JUN, JUND, KANK4, KATNAL1, KAZN, KBTBD2,
KCMF1, KCNA1, KCNA2, KCNA6, KCNAB1, KCNAB2, KCNC1, KCNC3, KCNG4, KCNH2, KCNH3, KCNIP4, KCNJ10, KCNJ14, KCNJ16, KCNK13, KCNK9, KCNMB4, KCNN1, KCNN2, KCNN3, KCNQ3, KCNS1, KCNS3, KCTD11,
KCTD17, KCTD21, KCTD3, KCTD5, KCTD9, KHDRBS3, KIAA0513, KIAA0930, KIAA1191, KIAA1217, KIAA1614, KIF13B, KIF1C, KIF21A, KIF3C, KIF5B, KIF5C, KITLG, KLC1, KLF10, KLF4, KLHDC7A, KLK6, KMT5A, KRAS,
LAMP1, LAMP2, LAMTOR5, LANCL3, LAP3, LAPTM4B, LAYN, LBX1, LCAT, LDAH, LDB3, LDLR, LDLRAD4, LDLRAP1, LEMD1, LEPR, LEPROT, LFNG, LGALS1, LGI2, LGI4, LGR5, LHFPL3, LHX3, LHX4,
LHX5, LIFR, LIMK1, LIMS2, LIN7B, LINC02210-CRHR1, LIPA, LITAF, LLGL2, LMCD1, LMO2, LMX1A, LMX1B, LOXL1, LPAR1, LPGAT1, LPO, LRG1, LRIG1, LRP4, LRRC20, LRRC38, LRRC46, LRRC49, LRRC57,
LRRC75A, LRRC8A, LRRC8B, LRRC8C, LRRK1, LSM11, LSR, LSS, LURAP1, LUZP1, LXN, LY86, LYPD1, LZTS1, MAFA, MAG, MAGT1, MAL, MANF, MAOA, MAP1LC3B, MAP1LC3B2, MAP2K2, MAP2K4, MAP4,
MAP6D1, MAP7, MAP7D2, MAPK12, MAPK13, MAPK4, MAPK8, MAPK9, MAPKAP1, MAPRE2, MARCHF11, MARF1, MARVELD3, MBNL1, MBNL2, MBOAT1, MBP, MCAM, MCF2, MDFIC2, MDGA1, MDH1B, ME1, MEAK7, MED20,
MED9, MEDAG, MEGF11, MEOX1, MET, METRN, MFAP3L, MFRP, MFSD2A, MFSD8, MGAT5, MGME1, MICALL1, MICOS10, MICOS10-NBL1, MID1IP1, MINDY2, MKKS, MLC1, MMD2, MME, MMGT1, MMP15, MMP17, MOB3A,
MOBP, MOG, MOSMO, MOSPD2, MPC2, MPV17L2, MRAP2, MRAS, MROH5, MRPL42, MRPL48, MRPL51, MRPS25, MRPS6, MRRF, MSANTD3-TMEFF1, MSI2, MSMO1, MSRA, MT-CO1, MT-ND1, MT-ND2, MT-ND4, MT-ND4L, MT1X,
MT2A, MT3, MTFP1, MTHFD2, MTMR2, MTMR6, MTREX, MTRFR, MTSS2, MTUS1, MTX3, MVD, MVK, MXRA7, MYH7, MYH7B, MYO5B, MYOC, MYORG, MYRF, NAA11, NACC2, NADK2, NAF1, NAPB,
NAPEPLD, NAPG, NARF, NARS1, NAT1, NAT2, NAT8, NAT8B, NBL1, NCBP2AS2, NCKAP1, NCOA7, NCS1, NDC1, NDEL1, NDNF, NDOR1, NDRG2, NDRG3, NDRG4, NDUFAB1, NDUFAF2, NDUFAF5, NEAT1, NEBL,
NECAB2, NECAP2, NEFH, NEFL, NEFM, NES, NETO2, NEU2, NEURL1, NEUROD6, NFE2L1, NFIA, NGFR, NHSL1, NIBAN1, NIBAN2, NIPAL2, NIPAL4, NKAIN1, NKAIN2, NKD1, NKX6-2, NLK, NMB, NMNAT2,
NMRAL1, NNAT, NOS1, NOTCH4, NPAS1, NPEPPS, NPL, NPPC, NPR1, NPTN, NPY2R, NR2F1, NR2F2, NR2F6, NR4A3, NRARP, NRAS, NRBF2, NRG1, NRIP3, NRN1, NRP2, NRSN1, NRTN, NRXN3,
NSDHL, NSF, NSG1, NT5M, NTM, NTNG2, NTRK1, NTRK2, NTSR1, NTSR2, NUAK1, NUDT3, NUDT5, NWD1, NWD2, NXPE3, NXPH1, NXPH2, NXPH3, NXPH4, OCLN, ODC1, OGA, OLFM1, OLFM4,
OPCML, OPLAH, OPRD1, OR10AD1, OSBPL1A, OSTF1, OXR1, P2RX6, P2RY12, P4HA1, PACRG, PACS2, PACSIN1, PACSIN2, PADI2, PAFAH1B1, PAICS, PAIP2, PAK1, PALM3, PALMD, PAMR1, PANK1, PAPPA, PAPSS2,
PAQR4, PAQR6, PAQR7, PAQR8, PARG, PBX3, PCBP3, PCDHAC1, PCDHAC2, PCMTD1, PCP4, PCP4L1, PCSK5, PCYOX1L, PCYT1A, PCYT1B, PCYT2, PDE2A, PDE6C, PDE8A, PDGFA, PDGFB, PDGFD, PDGFRA, PDLIM2,
PDYN, PDZD2, PDZPH1P, PEA15, PECAM1, PEDS1, PEDS1-UBE2V1, PEG10, PENK, PEX13, PEX5L, PFKFB3, PFKM, PGBD5, PGLYRP1, PGM2L1, PGM5, PGP, PGPEP1, PGRMC2, PGS1, PHACTR3, PHKA1, PHKB, PHKG1,
PHLDA3, PHLPP1, PHOX2A, PHOX2B, PHTF1, PHYHIPL, PI4K2A, PICALM, PID1, PIGA, PIGS, PIK3C2B, PIP4K2A, PITPNA, PITPNC1, PIWIL2, PKD2L1, PKP4, PLA2G6, PLA2G7, PLAAT3, PLBD2, PLCB3, PLCD4, PLCL1,
PLEKHA8, PLEKHA8P1, PLEKHB1, PLEKHD1, PLEKHH1, PLEKHO1, PLEKHO2, PLOD1, PLP1, PLPP3, PLPP4, PLS1, PLS3, PLTP, PLXDC1, PLXDC2, PLXNA2, PM20D1, PMEPA1, PMM1, PMP22, PNKD, PNP, PODXL, POGK,
POP5, PPA1, PPFIA3, PPIP5K2, PPM1J, PPP1CC, PPP1R14A, PPP1R1B, PPP1R3C, PPP2R2B, PPP2R2C, PPP2R5B, PRADC1, PRDX1, PRDX6, PRELP, PRIMA1, PRKACA, PRKAG3, PRKCB, PRKCD, PRNP, PROM1, PRPH, PRR18,
PRRG4, PRSS35, PRXL2A, PSD2, PSMC1, PSMC5, PSMD12, PSTPIP1, PTCD2, PTER, PTGER3, PTGES3, PTGR2, PTGS2, PTHLH, PTMS, PTP4A1, PTPN3, PTPRD, PTPRVP, PVALB, PWWP2B, PXDC1, QDPR, QKI,
QPRT, RAB10, RAB15, RAB1A, RAB29, RAB30, RAB37, RAB3B, RAB3IP, RAB5IF, RAB6B, RAB7B, RAB9A, RABEP1, RABL6, RALA, RALY, RANBP6, RAP1A, RAP1GAP2, RAP1GDS1, RAP2A, RAPGEF5, RARRES1, RARRES2,
RASAL1, RASD1, RASGEF1B, RASGRP3, RASL10B, RASSF2, RASSF3, RASSF4, RB1CC1, RBFOX3, RBMS3, RCAN2, RCN2, RCSD1, RDH11, RDH5, REEP1, REEP5, REEP6, RERG, RET, RETREG1, RETREG3, RGCC, RGS4,
RGS5, RGS6, RGS7, RGS7BP, RHBDL3, RHEB, RHOA, RHOB, RHOBTB3, RHOG, RHOQ, RHOT2, RIDA, RIMKLA, RLBP1, RLN3, RNASE1, RNASEH2C, RND2, RNF115, RNF13, RNF130, RNF141, RNF152, RNF157,
RNF181, RNF182, RNF5, RNF7, ROBO4, RPGRIP1L, RPH3A, RPN1, RPP14, RREB1, RSPO2, RTKN2, RTN2, RTN3, RTN4, RTN4R, RUNDC3A, RWDD4, S100A10, S100A13, S1PR1, SACK1D, SACM1L, SAP30L, SAT1,
SBK1, SC5D, SCAMP5, SCAND1, SCD, SCG2, SCLY, SCN1B, SCN4B, SCRT1, SCRT2, SCUBE1, SDC4, SDF2L1, SDHAF3, SDK2, SEC11C, SEC14L2, SEC22B, SEC62, SEL1L3, SELENOK, SELENOP, SEMA3E, SEMA5A,
SEMA6D, SEMA7A, SEPTIN1, SEPTIN3, SEPTIN5, SEPTIN7, SEPTIN8, SERINC2, SERINC5, SERPINA3, SERPINB1, SERPIND1, SERPINF1, SERPINH1, SFN, SFRP1, SFXN5, SGCG, SGPP2, SH3BGR, SH3BGRL2, SH3BP5L, SH3GL2, SH3PXD2A, SH3PXD2B,
SHB, SHE, SHH, SHISA4, SHISA6, SHISA8, SHTN1, SIGIRR, SIGMAR1, SIPA1L2, SIX4, SLAIN1, SLC10A4, SLC12A2, SLC14A1, SLC15A4, SLC16A1, SLC16A6, SLC17A8, SLC18A2, SLC18A3, SLC19A2, SLC1A2, SLC1A4, SLC20A1,
SLC22A23, SLC22A3, SLC24A2, SLC25A1, SLC25A13, SLC25A18, SLC25A22, SLC25A25, SLC25A29, SLC25A33, SLC29A4, SLC2A1, SLC31A1, SLC36A1, SLC38A5, SLC39A12, SLC39A4, SLC3A2, SLC48A1, SLC4A4, SLC5A3, SLC5A7, SLC60A2, SLC6A1, SLC6A11,
SLC6A2, SLC6A3, SLC6A4, SLC6A8, SLC6A9, SLC71A1, SLC7A10, SLC7A11, SLCO1A2, SLCO1C1, SLCO3A1, SMAD7, SMAP1, SMCO3, SMIM13, SMIM3, SMIM35, SMOX, SMTNL2, SMYD1, SNAP25, SNAP91, SNCG, SNRK, SNW1,
SNX5, SORBS1, SORT1, SOWAHB, SOX10, SOX13, SOX17, SOX18, SOX2-OT, SP7, SPACDR, SPAG5, SPARC, SPARCL1, SPART, SPECC1, SPIRE1, SPOCK1, SPOCK2, SPOCK3, SPP1, SPTSSB, SQLE, SRARP, SRGAP1,
SRGAP3, SRXN1, SSC5D, SSPN, SST, SSTR3, ST3GAL1, ST3GAL4, ST3GAL5, ST6GAL1, ST6GALNAC2, ST6GALNAC3, ST8SIA5, STAC2, STAP2, STARD10, STARD3, STARD3NL, STARD4, STAU2, STBD1, STK32A, STK39, STMN1, STMN4,
STON2, STRBP, STX1B, STX4, STXBP1, SUCLA2, SULT4A1, SUSD2, SUSD6, SV2B, SV2C, SVIP, SYCP3, SYNDIG1, SYNGR1, SYNJ2BP, SYNM, SYPL1, SYT13, SYT17, SYT2, SYT3, SYT4, SYT7, TAB2,
TAF10, TAF13, TAFA3, TAGLN3, TALDO1, TANC1, TANGO2, TAPT1, TAX1BP1, TBC1D16, TBC1D19, TBX1, TCF24, TDRKH, TDRP, TEC, TENT5A, TESC, TEX2, TEX52, TF, TGFA, TGFBR2, TGM2, TH,
THEM4, THEM6, THRSP, TIE1, TIGAR, TIMP3, TIMP4, TINAGL1, TJAP1, TKT, TLCD1, TLCD3A, TLCD3B, TLE1, TLE6, TLL1, TM6SF1, TMBIM1, TMC7, TMCC2, TMCO1, TMED10, TMEFF1, TMEFF2, TMEM100,
TMEM114, TMEM120B, TMEM125, TMEM126B, TMEM132A, TMEM132C, TMEM140, TMEM14A, TMEM150C, TMEM151B, TMEM176A, TMEM178A, TMEM178B, TMEM205, TMEM229A, TMEM229B, TMEM230, TMEM250, TMEM256, TMEM39A, TMEM41B, TMEM47, TMEM50B, TMEM52, TMEM62,
TMEM63A, TMEM65, TMEM97, TMOD1, TMT1A, TMTC4, TMX2, TNFAIP6, TNFRSF21, TNFSF13, TNIP1, TNS1, TOM1, TOM1L2, TOMM7, TOMM70, TP53INP2, TP63, TPBGL, TPCN1, TPD52L2, TPGS2, TPH2, TPM2, TPM4,
TPMT, TPPP, TPRKB, TPST1, TPT1, TPT1P8, TRAPPC2, TRIL, TRIM16, TRIM16L, TRIM2, TRIM36, TRIM37, TRIM59, TRIM9, TRNP1, TRNT1, TRPC6, TRPM3, TSC22D3, TSEN2, TSLIG3A, TSPAN12, TSPAN13, TSPAN14,
TSPAN17, TSPAN2, TSPAN5, TST, TTC1, TTC32, TTC41P, TTC7A, TTL, TTLL5, TTLL7, TTPA, TTYH1, TUBA8, TUBB2A, TUBB2B, TUBG1, TVP23B, TVP23C, TVP23C-CDRT4, TXNDC16, TXNL4A, TYRO3, UBA6, UBAC1,
UBASH3B, UBE2D1, UBE2D2, UBE2E3, UBE2QL1, UBE2V2, UBE2W, UBL3, UCHL5, UFM1, UFSP1, UFSP2, UGT8, UHMK1, UNC13C, UNC13D, UNC5B, UPF2, USF2, USHBP1, USP31, USP53, UTP14A, UTP14C, UTRN,
UTS2B, VAMP1, VAMP5, VAPA, VAPB, VAT1L, VAV2, VCL, VDAC1, VDR, VEGFA, VGLL4, VIPR2, VSNL1, VSTM4, VSX2, VTI1B, VWA1, VXN, WARS1, WASHC2A, WASHC2C, WASL, WDR12, WFDC1,
WHRN, WNK1, WNT10B, WNT5A, WNT5B, WRAP53, WWC1, WWP1, WWTR1, XYLT1, YBX3, YIPF3, YJEFN3, YPEL2, YPEL3, YPEL5, YWHAG, YWHAH, ZBTB17, ZBTB18, ZBTB26, ZC3H15, ZCWPW1, ZDHHC18, ZDHHC20,
ZDHHC22, ZDHHC24, ZDHHC9, ZFAND5, ZFP91, ZFPM1, ZMAT4, ZMYND8, ZNF136, ZNF24, ZNF333, ZNF366, ZNF385B, ZNF397, ZNF670, ZNF706, ZNF804A, ZNRF2, ZSWIM5, ZYX

Gene set: Genes Up-Regulated In Pons Of 28 Week WT Mice Vs Atxn 1 154Q/2Q Mice Both Treated With Vehicle GSE114674
Study: GSE114674
